# BAG3

Organism: Homo sapiens
Source: Harmonizome dataset LINCS L1000 CMAP CRISPR Knockout Consensus Signatures
Set type: gene perturbation
Association: gene-gene associations by differential expression of gene A following perturbation of gene B
Measurement: gene expression by L1000 assay

BCL2-associated athanogene 3. BAG proteins compete with Hip for binding to the Hsc70/Hsp70 ATPase domain and promote substrate release. All the BAG proteins have an approximately 45-amino acid BAG domain near the C terminus but differ markedly in their N-terminal regions. The protein encoded by this gene contains a WW domain in the N-terminal region and a BAG domain in the C-terminal region. The BAG domains of BAG1, BAG2, and BAG3 interact specifically with the Hsc70 ATPase domain in vitro and in mammalian cells. All 3 proteins bind with high affinity to the ATPase domain of Hsc70 and inhibit its chaperone activity in a Hip-repressible manner. [provided by RefSeq, Jul 2008] (NCBI Entrez Gene Database, 9531)

Increased expression (250):
CXCL14, SELENOP, MYBL1, MT1E, ADIRF, CD59, TMT1A, LSM5, SLC16A1, ZNF395, PLAAT4, SERPINA1, NTRK2, GSTZ1, CLU, FABP5, CD320, MGP, KRT5, LGALS3, SFN, SAP30, DMAC2L, TOMM20, PRDX2,
RAB11FIP1, TNFSF10, HPGD, SSBP1, NIP7, LIMA1, GPM6B, MT1M, CD52, RBM34, SLC4A4, GOLGA8A, CAV2, CCL19, DDX21, CYTIP, MT1X, GPR171, CXADR, CTSC, LCP1, CXCR4, PSMB10, SLIRP, IGFBP5,
CDC20, MT1H, MAGT1, ZW10, CPM, MT1HL1, S100A2, ADH1C, CD36, KRT14, RPL39L, HEATR1, HERPUD1, CAV1, YWHAB, POSTN, PTPRN2, GSTT1, COL3A1, MT1F, THY1, CCN2, ADAT1, ARL6IP1, ATP8B1,
THYN1, SH3BGRL, MT2A, IGFBP2, GGCT, PTPRZ1, SMAGP, KARS1, CDC45, SCRG1, CBR3, OASL, RPA3, RBM3, LGALS1, S100B, RNASE1, MET, RRS1, SUCLG2, TAGLN2, MRPL42, DMBT1, EIF4G1, KLF6,
CHEK1, SFRP1, KLRK1, GPNMB, TEX10, LARS1, RPS6KA5, PLPBP, AQP1, NUDT21, TXNIP, APOD, CBX1, SPINK2, MCL1, EDN3, RFWD3, MT1G, CCL18, CASP1, CFAP20, SHC1, SCG5, ACSL5, TIMP3,
PWP1, F2R, DHRS11, HELLS, KLRB1, S100A10, HACD2, TACC1, FKBP11, DDR2, BCHE, EMP3, APOBEC3C, CSRP3, DHRS9, CCL21, ITM2A, TPD52, SLC26A3, MSANTD2, SLC20A1, FKBP5, PLK1, SDHD, NUPR1,
ADO, STK17A, CFI, SPRR1B, EEF1D, PCOLCE, PPT1, IGF2BP3, NIBAN1, DCUN1D4, LMO2, CTDSPL, MYCBP, GZMA, KRT20, CDKN1B, FGFR1, GUSBP3, FTO, C8orf33, KRT2, RPL23AP32, ENY2, BDH2, PROM1,
MRPL39, HOXB7, MPZL2, BGN, LITAF, TGFBR3, PURA, EGR2, SPRR1A, GLUL, ELOC, IQGAP2, PPIH, HOXA5, SF3A3, S100A7, SDC2, ALDH7A1, TMEM204, ZNF721, PTN, UXT, KRT6B, DDHD2, DSG3,
CFH, C4BPA, PSMB8, NETO2, NCK1, CCL13, CD3D, MS4A1, RFNG, HSD17B2, RPS4Y1, RHOA, SUV39H1, EIF4EBP1, PMAIP1, PRR11, SPARC, SPINK1, HOPX, NPIPB3, MRPS33, SPINK5, KCNJ15, UBE2G2, KCNJ2,
GNLY, FBXL12, PSMA2, TRIM29, AQP8, PCSK5, BTG1, MCTP2, SLC6A8, MAMLD1, CHP2, OSBPL10, MCAM, ABCC5, OXA1L, CENPX, MIS18A, PSMC3, HLA-DPA1, PHGDH, HS2ST1, DHFR, TMSB15A, HSBP1, FBLN5

Decreased expression (249):
BAG3 KRT19 SNCA SPINT2 KRT7 KYNU ADGRG6 LCN2 CEMIP QPCT S100P SPEN STC1 TFPI2 NPC1 FBN2 NID2 CCL20 CXCL1 JUNB RGS10 DES STEAP1 HBD CDC42
PON3 CHST15 ZMYM2 COL9A2 DNAJB2 TGM2 SHTN1 CNPY3 ENPP4 NEFH SRPX SERPINB2 SPON2 GPRC5A CTSZ CXCL2 AKAP12 IGLL1 SPINT1 OCRL NOX4 TM9SF2 CDR2L SVIL TACC2
PGGHG ME1 PERP HLA-DQA1 ATP2B4 H2AC6 BIN1 SLC7A11 HSPH1 ODC1 DSG2 MYB CCDC92 CENPE DUSP5 SLC19A2 TBC1D9 SLC18A1 LIPG HBB AFF1 IGF2R CKM ADAMTS1 NR4A2
BASP1 LSR TES PAPOLA FAM171A1 CDC34 ALAS2 LTBP2 SLC47A1 ATP2A3 XIC CDKN1A PEG10 GALNT3 MAGEA4 AOPEP CD7 UBE3C CHAC1 F12 PRSS8 CXCL3 CYP17A1 KIF1B FAM114A1
ACP3 TASP1 KIAA0232 JUP CD93 ERBB2 ALDH4A1 GLCE DCAF6 HMOX1 TCAP SUCO NRCAM CDC42SE1 STAT1 ULK1 TARBP1 PGD ARID1A MBL2 DEPP1 ACSL3 AEBP1 BTG2 COG7
CD55 RNF6 WIPI1 P4HA2 BCL2A1 RHOF FHOD3 YPEL5 CLSTN2 SNX7 UBR4 ADIPOR2 HSPB8 AURKB PBX2P1 TNS1 PLCB3 MAPKAPK2 ULK2 PRUNE2 AZU1 BCR MAGEB2 SEMA3B BIK
STK38 SLC48A1 CUL3 CD46 COMMD3 CCL15 CORO1A WASF2 ARHGEF3 KDM6A NEBL BAZ2B ZHX2 ADIPOR1 CYP4F3 GALNT7 HSPA6 HCLS1 NXF3 CLGN NAV3 CSGALNACT1 DNAJC12 ITSN2 FAAH
WDR26 VRK2 RNF103 ACKR3 BCAT2 IL6 DYNLT3 MAP7 NAV2 RAP1GAP2 MYL2 HSPA1A ENO2 LRP4 LILRA4 TRIP12 AHSP TXLNA SPOCK1 SPR ST3GAL5 LAT2 INTS6 NOS3 IRF7
NUMA1 SLN TNNC1 TULP4 MGAM PPM1A EPCAM MS4A3 PLEKHA5 LPIN1 IDH2 NCOA3 KDM5B PRUNE1 SH3TC1 BHMT2 TNNC2 KIF1C PLXNC1 COL18A1 GOLGA3 UBE3B AKAP8L LILRA2 TMC6
TNFRSF1A MICAL1 CILP PTGES TPM2 ARPC4 CDK8 TRIM28 NDRG1 DNAJB1 TMEM184B POLDIP2 STAM SELL UQCRFS1 CYP24A1 POGK MYOM1 EPS8L2 RCBTB1 INHBA KDM6B TRIM13 SMTN

Link: https://ncbi.nlm.nih.gov/gene/9531
